# KCNK10

Organism: Homo sapiens
Source: Harmonizome dataset LINCS L1000 CMAP CRISPR Knockout Consensus Signatures
Set type: gene perturbation
Association: gene-gene associations by differential expression of gene A following perturbation of gene B
Measurement: gene expression by L1000 assay

potassium channel, two pore domain subfamily K, member 10. The protein encoded by this gene belongs to the family of potassium channel proteins containing two pore-forming P domains. This channel is an open rectifier which primarily passes outward current under physiological K+ concentrations, and is stimulated strongly by arachidonic acid and to a lesser degree by membrane stretching, intracellular acidification, and general anaesthetics. Several alternatively spliced transcript variants encoding different isoforms have been identified for this gene. [provided by RefSeq, Sep 2008] (NCBI Entrez Gene Database, 54207)

Increased expression (250):
SMC1A, JPT2, ANPEP, LSM5, FASN, PROM1, ZBTB20, TMSB15A, CXCL14, AKAP8, NOTCH2NLA, DEGS1, RAMP1, RNASE1, CASP2, NFATC3, CROCCP2, MSX1, TIMM22, RGS5, LIMCH1, BCHE, LYN, HOXC6, MSANTD2,
P4HB, SDC2, GOLGA8H, HELLS, RUFY3, LGALS1, PLXNA1, MECOM, MAOA, TPPP3, FBN2, DNMT1, ABCA2, ALDH1A1, MTCL1, ASRGL1, CDH3, STK39, ACSL1, PLK1, MYH11, TBL1X, PRR11, RAPSN, FOXM1,
PLOD2, CIT, FADS1, OLFM1, PRDX2, SLIT2, MSN, GALNT6, IDH2, TUBGCP3, CEP43, CCP110, PTCH1, CTBP1, USP7, PLCB3, ZNF160, SCGB2A1, CYP2B6, EFNB2, NUP210, CDKN2C, REG3A, DKK1, EIF1AX,
EML3, FBXW12, ENTREP1, PTPRE, ALDH1A2, OPHN1, MPPED2, SKIC2, ISL1, TUBB4B, PRKDC, NNMT, LY6E, LGR5, GLB1L2, GTSE1, GUSB, APOB, LAMA5, DKFZP586I1420, NSD2, ZFP36L1, LONP2, FGFR1, PTK2,
COL21A1, KIF1A, GATA2, PDPK1, PHKA2, DAPK1, COPS7A, CCDC92, APMAP, HOXC10, SCD5, PRC1, INSIG1, GBE1, ADCY9, MEOX2, KAZN, TIMP1, DDX39A, PENK, XYLT1, ESR1, CCNF, SIDT2, SLC29A1,
TRRAP, DDX11, NAA40, DPY19L1, PNKP, MET, HMGB2, SCAF4, MFAP2, FAM149A, NFAT5, DDAH1, SPOCK1, SERPINF1, AKT1, ITPR3, UBE2S, ZBTB18, FSTL1, MAOB, FMO3, PLXND1, ALDH1L1, REEP1, HIP1R,
PNISR, SLC37A4, ACAD8, ELOVL5, KIF14, TXNIP, NPM3, RGS4, NUTF2, DYNLL1, EFHC2, ARGLU1, HAUS2, PLEKHA5, REV3L, JAG2, TENM1, ADGRL2, GAPDH, SACS, TMEM63A, MACROD1, SNX1, ACKR3, SCGB1A1,
BARD1, BIN1, DNAJA3, CENPBD2P, SKP2, GNAZ, ELAC2, BAD, ISYNA1, C4BPA, IMPA2, NBPF10, ANXA5, FRY, FLNC, PRPF4, IL17RB, ABCA8, ADIRF, GNAI1, BTBD3, MT1E, ITGA10, TMEM109, ARHGAP29,
ECI1, PCDH17, RABEP2, KANK1, DIXDC1, NELFB, CDKN1C, CUEDC1, AGAP1, RBBP8, KCND3, LSS, ACADVL, FZD2, TINAGL1, PAQR4, MCM5, SYBU, TSC2, IPO9, TFF3, BRD2, TP53, TARDBP, USP13,
CTBP2, PGC, CREBBP, KHK, TFPI, ZFHX4, FEN1, TROAP, NPIPB3, CPS1, INTS11, THBS4, VPS13C, ABCD3, RGL1, PIAS3, LOXL2, DNM1, GSTT2, RUFY2, THOC6, OTUD3, TULP3, BLTP1, CENPT

Decreased expression (248):
RRS1, MAL, EIF1AY, KYNU, H2AC6, TM4SF1, FXYD3, S100P, ATF3, CD59, AKR1B10, JCHAIN, S100A8, DNAJC12, PI3, PAK1, CALB1, H2BC5, CXCL5, CHPT1, RNF167, PTP4A1, S100A7, CDKN1A, CA2,
CXCL10, BEX4, ETHE1, MARCKS, CTSS, ID3, STON1, ARHGEF3, CAMK2N1, ASNS, REEP5, PSAP, SCEL, SLPI, PEG10, GLOD4, ATP6V1D, SORT1, TPD52L1, MAP7, CA12, LXN, HSPH1, RALB, CXCL11,
LCN2, LY96, IL2RG, CHAC1, COL15A1, HSPD1, KPNA4, TARBP1, RSL1D1, EVI2A, CITED2, NAGK, CEMIP, NMD3, OPTN, CEACAM6, GJA1, POLDIP2, KLF6, CXCL13, APOBEC3B, DSC2, SPRR3, HACD1, CD27,
RHCG, BAMBI, KRT13, ISG20, HSPA1A, AAMDC, CAPRIN1, ZBED2, HMGCS2, MAGEA3, S100A9, HTRA1, NCBP2, NEBL, KDM5D, COMMD3, TRAM1, IFIT1, BIRC3, TP53I3, ALG8, UGP2, GDI2, ANXA1, LMCD1,
NIPSNAP1, CRK, LMBRD1, SFRP4, SH3GLB1, CXCL8, IFIT3, ST6GALNAC5, DNAJB9, SVIL, SERPINE2, RBM34, HACD3, ZNF91, SPOCK2, RCAN1, PREPL, ADPRM, S100A14, ATP5F1C, IL18, ZFP36L2, THBS2, MAP1LC3B, EAPP,
GBP2, CSRP3, CLNS1A, PRKCH, LTF, CTTN, B3GNT2, IFI27, IKBKE, CCDC6, SPTSSA, ERAP2, CNOT4, LUM, CXCL12, MRPL19, C1QBP, SEMA3B, ITK, KRT14, CCR7, TMEM135, ESRP1, SSR1, ROBO1,
HDAC9, POU2AF1, WT1, SERPINB2, UPP1, GCNT3, YPEL5, ARPP19, ATP6V1C1, CEACAM1, H2BC12, GHITM, KLK10, OAS1, LRRC15, MMP12, LEF1, ALOX5AP, MYB, ARL14, COG5, MMP11, LPIN1, PMAIP1, SLC39A4,
PIP5K1A, RANBP9, HSPA6, KLK8, CRNN, TRIM22, CDC123, ATP6V1H, CYBRD1, ACTR2, LCK, MAGEA12, ANTXR1, CHGB, KRT7, SLC29A3, TSPAN31, TRIM16, MS4A12, CA8, GATA6, CLCA4, SERPINA3, PALLD, ACTA2,
SGCE, OGA, BHLHE41, TNFRSF17, TMEM59, IVNS1ABP, NEU1, ARHGAP15, YME1L1, SELENOT, SLC26A3, UBE2L6, EDN1, MRPS16, ID4, MYO1C, CCT4, MRPL18, PRPF18, DDIT4, KIF1C, ALDH5A1, PIP5K1B, ACTN1, ALOX5,
RPP38, SLC27A2, TMEM158, HSP90AA1, TADA2A, SPRR2B, NRCAM, DAZAP2, SARS1, ME2, H2BC9, HSPB1, MED6, PON2, MCL1, WIPI1, LGALS3BP, RGS10, PFKP, RPA2, CLDN7, ELL2, YWHAZ

Link: https://ncbi.nlm.nih.gov/gene/54207
